Irinotecan (hydrochloride)_SK-MEL-2
Homo sapiens, Harmonizome dataset Tahoe Therapeutics Tahoe 100M Perturbation Atlas

Irinotecan (hydrochloride) perturbation in SK-MEL-2 cell line (Tahoe Therapeutics)

Set type: drug perturbation
Association: gene-drug perturbation associations by differential expression of gene following drug perturbation
Measurement: gene expression by RNA-seq

Increased expression (100):
- LSAMP (limbic system associated membrane protein)
- EIF1 (eukaryotic translation initiation factor 1)
- SRRM2 (serine/arginine repetitive matrix 2)
- SREBF2 (sterol regulatory element binding transcription factor 2)
- FLNA (filamin A)
- AKAP12 (A-kinase anchoring protein 12)
- RPS3 (ribosomal protein S3)
- LOC112694756 (uncharaterized LOC112694756)
- EEF2 (eukaryotic translation elongation factor 2)
- PGK1 (phosphoglycerate kinase 1)
- ACTG1 (actin gamma 1)
- MSI2 (musashi RNA binding protein 2)
- SLC39A11 (solute carrier family 39 member 11)
- PLEC (plectin)
- CLIP4 (CAP-Gly domain containing linker protein family member 4)
- RPL23 (ribosomal protein L23)
- CHST11 (carbohydrate sulfotransferase 11)
- NAV2 (neuron navigator 2)
- FMNL2 (formin like 2)
- OGA (O-GlcNAcase)
- ANKRD11 (ankyrin repeat domain 11)
- PRELID2 (PRELI domain containing 2)
- KAZN (kazrin, periplakin interacting protein)
- RPS6 (ribosomal protein S6)
- FLNB (filamin B)
- HSPA8 (heat shock protein family A (Hsp70) member 8)
- BACE2 (beta-secretase 2)
- NFE2L1 (NFE2 like bZIP transcription factor 1)
- CEP250 (centrosomal protein 250)
- RAD51B (RAD51 paralog B)
- SMAD3 (SMAD family member 3)
- GOLGA4 (golgin A4)
- TPM3 (tropomyosin 3)
- HNRNPA2B1 (heterogeneous nuclear ribonucleoprotein A2/B1)
- EIF4H (eukaryotic translation initiation factor 4H)
- SMYD3 (SET and MYND domain containing 3)
- P4HB (prolyl 4-hydroxylase subunit beta)
- PPFIA1 (PPFI scaffold protein A1)
- GALNT2 (polypeptide N-acetylgalactosaminyltransferase 2)
- RPL3 (ribosomal protein L3)
- HSP90B1 (heat shock protein 90 beta family member 1)
- PTTG1IP (PTTG1 interacting protein)
- ST13 (ST13 Hsp70 interacting protein)
- SOX10 (SRY-box transcription factor 10)
- YEATS2 (YEATS domain containing 2)
- PTPRM (protein tyrosine phosphatase receptor type M)
- FHIT (fragile histidine triad diadenosine triphosphatase)
- ZMIZ1 (zinc finger MIZ-type containing 1)
- GARS1 (glycyl-tRNA synthetase 1)
- PMEL (premelanosome protein)
- DYNC1H1 (dynein cytoplasmic 1 heavy chain 1)
- MYH9 (myosin heavy chain 9)
- RPL35A (ribosomal protein L35a)
- TRIO (trio Rho guanine nucleotide exchange factor)
- SPTBN1 (spectrin beta, non-erythrocytic 1)
- CTTN (cortactin)
- HNRNPA1 (heterogeneous nuclear ribonucleoprotein A1)
- EEF1A1 (eukaryotic translation elongation factor 1 alpha 1)
- GPRC5A (G protein-coupled receptor class C group 5 member A)
- SFTPA2 (surfactant protein A2)
- CALU (calumenin)
- RERE (arginine-glutamic acid dipeptide repeats)
- GBE1 (1,4-alpha-glucan branching enzyme 1)
- NACA (nascent polypeptide associated complex subunit alpha)
- CTBP2 (C-terminal binding protein 2)
- SEPTIN9 (septin 9)
- RHOA (ras homolog family member A)
- FAM13A (family with sequence similarity 13 member A)
- EXOC4 (exocyst complex component 4)
- PABPC1 (poly(A) binding protein cytoplasmic 1)
- LRMDA (leucine rich melanocyte differentiation associated)
- SND1 (staphylococcal nuclease and tudor domain containing 1)
- UBR4 (ubiquitin protein ligase E3 component n-recognin 4)
- DIP2C (DIP2 acetate--CoA ligase C (putative))
- TTC3 (tetratricopeptide repeat domain 3)
- NEDD4L (NEDD4 like E3 ubiquitin protein ligase)
- FNDC3B (fibronectin type III domain containing 3B)
- MAFF (MAF bZIP transcription factor F)
- EZR (ezrin)
- RPL13A (ribosomal protein L13a)
- HIPK2 (homeodomain interacting protein kinase 2)
- IGF1R (insulin like growth factor 1 receptor)
- CSNK1E (casein kinase 1 epsilon)
- EIF4B (eukaryotic translation initiation factor 4B)
- PPFIA4 (PPFI scaffold protein A4)
- TSPAN14 (tetraspanin 14)
- TMED9 (transmembrane p24 trafficking protein 9)
- CABIN1 (calcineurin binding protein 1)
- IL1RAP (interleukin 1 receptor accessory protein)
- MYO9B (myosin IXB)
- RPL4 (ribosomal protein L4)
- HLA-A (major histocompatibility complex, class I, A)
- RPS27A (ribosomal protein S27a)
- RPS20 (ribosomal protein S20)
- YWHAG (tyrosine 3-monooxygenase/tryptophan 5-monooxygenase activation protein gamma)
- FAM219A (family with sequence similarity 219 member A)
- SETD5 (SET domain containing 5)
- MICAL3 (microtubule associated monooxygenase, calponin and LIM domain containing 3)
- AGAP1 (ArfGAP with GTPase domain, ankyrin repeat and PH domain 1)
- PRRC2B (proline rich coiled-coil 2B)

Decreased expression (100):
VIM, CCND1, FMN1, FN1, STAT1, NDRG1, NRG3, GAPDH, CD44, PHLDA1, HSPA5, PARP14, LAMP2, ANKRD1, SPAG9, CALM2, SP100, HSP90AA1, POTEF, SERPINE2, IFIT3, TXNRD1, CXCL8, EIF2AK2, TFPI2,
IFI6, IFIH1, ABL2, PLSCR1, HMGA1, RHOBTB3, RAB7A, SAMD9, HDAC9, TOR1AIP2, OXSR1, IFI44L, PNRC1, EMP1, TP63, CLINT1, VDAC1, DCBLD2, ARL6IP1, MAP1LC3B, BLZF1, RPS2, TAX1BP1, IPO7, USP53,
CBX3, DNAJA1, SKP1, IL6ST, ENO1, ANKRD28, RYBP, KLF6, TASOR2, SMURF2, BMPR2, CAPZA1, IFI16, SLC38A1, IER3, NT5E, PPP2CA, ELL2, MORF4L2, PKM, SPARC, LITAF, RIGI, TFG, ALCAM,
ARIH1, EXT1, ANXA2, ZNF207, TENM1, TPM4, TAF7, CSNK1A1, CALM1, ZSWIM6, LAMB1, CLTC, VMP1, BICD1, NPC1, COMMD10, ITGB1, RBM39, AFF4, H3-3B, FBXO32, EGR1, CYTH3, SCARB2, PCNP
